Organism: Rattus norvegicus
Source: Enrichr library DrugMatrix
Set type: genes differentially expressed in rat or human cells and tissues after a compound
Resource: https://ntp.niehs.nih.gov/drugmatrix/

Up-regulated or higher (344):
Rida, Laptm4b, Rad23b, Fahd1, Cmpk1, Cpq, Sdf4, Lamp2, Cd63, C1qc, Psma1, Ctsc, Txnip, Atp5f1d, Cdip1, Mpnd, C13h1orf115, Nupr1, Fgb, Rnf130, Cycs, Fmo1, LOC679725, Hrk, Itih3,
Abhd14b, Sephs2, Psmc4, Sparc, Plg, Rpl39, Dlc1, Copb2, Eif3g, Serpina3m, Pcbp1, Psma2, Klkb1, Tm4sf4, Clp1, Adi1, Selenbp1, Fabp7, Mrps31, Trir, Tmem205, Kdelr1, Rarres2, Slc2a2, Vtn,
Rnaset2, Micos10, Cyp2c6, Amacr, Apoa2, Cideb, Pttg1ip, Ddx1, Wdr83os, Akr1a1, Tat, Cpt1a, Tmbim6, Naxd, Upb1, Masp2, Cdc50a, Col18a1, Cyp3a18, Cxxc5, Ccl6, Slpi, Rpl29, Phb2, Psmd3,
Azgp1, Dpys, Cyp2c22, Acsl4, Vmp1, Haao, Oxa1l, Manf, Slc39a4, Nptxr, Cops4, Ppcs, Osgin1, Mgat3, Npc2, Fcf1, Nudt21, Larp7, Sds, Asgr2, Ppp4r3a, Tacr1, Dapk1, Tram1, Sec22b,
Tln2, P4hb, RT1-Da, Apcs, Nipsnap3a, Kti12, Mat1a, Ammecr1l, Aldh6a1, Slc34a2, Glod5, Gnmt, Bsg, Slc25a3, Degs1, Slc22a18, Mtarc1, Srp72, Nlgn2, Ca3, Atp5mc1, Trappc13, Pgap6, Prdx4, Ak3,
Lcat, Coa5, Gsta2, Tars1, Fetub, Mtch2, G6pc1, Pnpla2, Slc22a7, Abcb11, Cops9, Emc3, Pnrc2, C3, Adra1b, Ptgr1, Adhfe1, Samm50, Mrpl43, Sf3b2, Mgst1, Taldo1, Gc, Hadh, Mrpl16,
Tbc1d14, Copa, Pklr, Abcf2, Cp, Ndufb10, Arl1, Tmem248, Popdc2, Usp38, Csde1, Slc37a4, Ephx2, Usp5, Dhtkd1, Khk, Plpp3, Scp2, Psmd2, Dstn, Smad5, Pbld1, Rnase4, Gda, Ywhah,
Sigmar1, Lrp11, Serping1, Sypl1, Abhd8, Bri3, Nedd4, Chst10, Apoa5, Anapc2, Ugdh, C1qbp, Ugp2, Ube2b, Tsen34, Tmem176a, Tpsb2, Sult1e1, Ppp2r1b, Cnpy3, Trap1, Cnppd1, Dnpep, Dmgdh, Apoc1,
Glul, Proc, Cyp3a23-3a1, Dram2, Lrp1, Anapc11, Cldn3, Plbd2, Peli1, Banf1, Atp6v0b, Dmac1, Rpsa, Mrps18b, Hacl1, Zfp36l1, Stat3, C4bpa, Npm1, Pemt, Pxmp2, Nipsnap1, Apoa1, Ndufs7, Prkd3,
Mrps16, Lrp6, Agl, Vps51, Sert1, Gdpd1, Cox5a, Cpne8, Dnajc3, Pgrmc1, Bckdhb, Esd, Atp6v1c1, Nrep, Serpina3n, Msrb1, Lage3, Nit2, Snx3, Sec11a, Atp5mc2, Ghdc, Hnrnpk, Pole4, Dusp2,
Herpud1, Selenoi, Cdo1, Fmo5, Mgat1, Kmt2b, Tmcc2, Gbe1, Depp1, Smim14, Cyp2c11, Dnase1l3, Cxcl9, Kcna2, Ssr1, Rpl23, SULT1C1, Acaa2, F5, Adra2b, A2m, Capn15, RGD1565889, Gstt3, LOC366772,
Trnt1, Cul3, Polg2, Pold4, Ube2z, Faap24, Mcee, Ibsp, Mbl1, Zc3h15-ps3, Ethe1, Ftcd, Tmed10, Gamt, Rraga, Pcsk7, Psma4, Perp, Cfi, Igfbp2, Pabir1, Ei24, Cd74, Pecr, Sdhb,
Pigr, Shmt2, Hrg, Bcap31, Asxl1, Sec23b, Acadvl, Etf1, Fth1, Kdm5b, Psme4, Slc27a2, Sars1, Acsl1, Mrps5, Rrp7a, Slc7a9, Wbp2, Pld2, Stard10, Hmga2, Plrg1, Ssr2, Ptgis, Afg3l2,
Fbp1, Serpina11, Serpind1, Rcl1, Grhpr, Nfe2l2, Srm, Tgoln2, Omd, Hspa13, Rai14, Arf5, Ldhal1, Ctdsp1, Mgat2, Cdh17, Yipf1, Psmd6, C7h8orf82

Down-regulated or lower (256):
Mvd, Pgam1, Mrpl28, C18h18orf32, Pon2, Cyp1a2, Snrnp25, HSD3B, UGT1A6, C9, Nsa2, Rmnd5a, Rnls, Nedd8, Pnp, Psmb3, Atp5f1c, Ran, Pop5, Rbis, Prdx1, Ahcy, Lamtor1, Insig2, Hsd17b6,
Sar1b, Psma5, Clcc1, Ubqln1, Pgcka1, Gucy1b2, Mvk, Avpr1a, Aox1, As3mt, Atraid, Rpl35a, Pon1, Serpina10, Ugt2b15, Pitpnb, Prodh2, Nnt, Slc39a8, Notch2, Mgmt, Mterf4, Swi5, Cela1, Ufsp2,
St3gal6, Tst, RGD1564906, Dusp3, Gusb, Tbce, Hspa5, Stac3, Rps10, Psmg1, Tsc22d1, Nr1h3, Stt3b, Gadd45a, Dars1, Fam98a, Smpd1, Camk1, Cpn1, Ccdc126, C17h6orf62-ps1, Timm13, Eif2s2, Nudt7, Wfdc2,
Amfr, Rab11a, Cd14, Alb, G0s2, Slc25a30, Psme1, LOC120101643, Rpl32, Man2c1, Bola1, Pmpca, Aldh3a2, Use1, Slc25a10, Chkb, Ndufb8, Gstm1, Yrdc, Timm10b, Chmp5, Enpp3, Serpina3c, Hspe1, Fahd2a,
Commd6, Alad, Hspa8, Timm10, Pah, Ppp1r3c, Hadhb, Ebp, Xpo7, Rpl6, Rab38, Mrpl15, Selenow, Irf2bpl, Alcam, Farsb, Furin, Akr7a3, Park7, Snw1, Slc25a25, Slc19a2, Pyroxd2, Hao2, Nme2,
Tmem256, Clk4, Atp6ap2, Mrps33, Acat1, Selenof, Dnajc15, Carhsp1, Urah, Hspb8, Fasn, Srd5a1, Urod, Apoe, Mpc1, Tollip, Map2k5, Atp5mf, Itih4, Akr1d1, Acadm, RGD1565157, Rps17, Dnajc24, Tmem223,
Acly, Ca5a, Ivd, Cpb2, Orm1, Rps11, Adtrp, Atp5po, Ip6k1, Akr1c14, Cth, Tcp1, Sub1, Babam2, Gclm, Ube2l6, Exosc4, Cyp7a1, Galnt11, Ldha, Ddc, Slc22a1, Sult1a1, Pnrc1, Alas2,
Tpt1, Sod1, Acads, Rps20, Tbca, Dab2ip, Retsat, RGD1561181, Rps6, Pck1, Acyp1, Slc38a2, Fcgrt, LOC100125365, Crym, Vdac3, Osbpl9, Churc1, Stap2, Psma6, Acss2, Clpx, Gjb1, Glyatl2, Rps19,
Ltap1, Gchfr, Mif, Dus1l, Uqcc2, Rps8, C4bpb, Adh1c, Pgk1, Acadl, Ndufv2, Rbp1, Mrpl41, Auh, Rps3a, Idi1, Tmem50a, Psmb7, Gnpnat1, Gck, Cope, Acaa1b, Cmbl, Arl6ip5, Egfr,
Hikeshi, Rheb, Txndc15, Tent2, Diaph1, Cd302, Akr1c3, Spp2, Baat, Mtarc2, Macroh2a1, Manba, Fabp1, Rab17, Calm2, Txn1, Kdelr2, Sumo3, Selenop, Tsku, Pdia3, Tmem14c, Cxcl12, Sult2a1, Cox7b,
Cisd1, Uqcrh, Itpa, Snrpel1, Rpl10, Sdc2

Gene list: Ethylene Glycol-352 mg/kg in Water-Rat-Liver-3d
